Set: CPC016 HT29 6H-trimipramine maleate salt-10.0
Species: Homo sapiens
Database: Enrichr library LINCS L1000 Chem Pert
Set type: genes differentially expressed after treatment with a drug or compound
Resource: https://clue.io/

Up-regulated or higher (34):
ADH5, AGL, ARHGAP28, ATP2B2, BATF, CA12, CACYBP, CALD1, CBFA2T2, CCDC144A, CCHCR1, CINP, CLPX, CYP2E1, DLGAP4, DNAJC9, DSG2, DSTNP2, EDA, EP400, EPB41L1, FN1, GLO1, IFNA2, NAXD,
NOTCH1, NQO2, PODXL, RFPL2, RFX1, RIMS2, RNASEH2A, SLC30A10, SPINK2

Down-regulated or lower (11):
- CACNA1I (calcium voltage-gated channel subunit alpha1 I)
- DICER1 (dicer 1, ribonuclease III)
- PRB1 (proline rich protein BstNI subfamily 1)
- AKAP13 (A-kinase anchoring protein 13)
- CTNNA1 (catenin alpha 1)
- PSMC6 (proteasome 26S subunit, ATPase 6)
- ATP9B (ATPase phospholipid transporting 9B)
- KRT31 (keratin 31)
- TLE6 (TLE family member 6, subcortical maternal complex member)
- BRD3OS (BRD3 opposite strand)
- AURKA (aurora kinase A)
